PRT062607
Homo sapiens, Enrichr library Proteomics Drug Atlas 2023

Set type: proteins whose abundance changes after treatment with a compound
Resource: https://www.nature.com/articles/s41587-022-01539-0

Up-regulated or higher (150):
RNF167, ADGRG1, PRG4, BMPR1B, LTBR, F10, MFAP3L, PAH, NECTIN3, SLC4A2, TNFRSF10B, CSNK1A1L, LDLR, SAXO6, CRY2, NBR1, MVK, GPR108, SERINC5, CD81, SCN11A, AREG, FGFR4, SERINC1, LSS,
RNF13, VTN, ENTPD7, CRIM1, PSAP, CLK4, ITM2B, NTSR1, FN1, CLDND1, ADGRG6, OSMR, NAXD, DGCR2, RNASET2, NCOA4, TNFRSF10D, C1QTNF3, UGCG, RHBDF2, NR3C1, MIB2, MTHFR, LRP11, ABCB4,
RECK, FUT1, MARCKS, TMEM248, EREG, IL6ST, PTPRS, INHBA, SPINT2, COL6A6, PCSK9, NRXN3, CTSL, SPEG, NAIF1, HGFAC, HMGCS1, NEO1, GNPTG, RNF19A, TAX1BP1, F13A1, NHS, PDCD4, F5,
IL13RA1, SLC38A2, TCEA2, TNFRSF1A, F2RL1, FDFT1, IDI1, LRIG2, FAT1, UNC5B, IFNGR1, LMBRD1, APP, TMEM59, SLC49A4, STX6, SQLE, APOB, TMEM185B, SC5D, EVA1C, BMPR1A, TNFSF9, ATF3, APLP2,
NDFIP1, SERINC3, PCMTD1, SLC16A6, B4GALT5, ALPK3, SPPL2B, GINM1, TYRO3, MFGE8, APLP1, ORC1, SQSTM1, ACVR1B, GJC1, WTAP, COL14A1, RHOB, KLC1, LRP10, MPZL2, MAP1LC3B2, PPP1R15A, RNF130, LRP12,
NDFIP2, MSMO1, SGMS2, ERBB3, GRN, RNF149, HMGCR, BCL6, F2, CD63, MARCKSL1, SDC4, NPDC1, SEMA3C, ACSS2, ITM2C, HSD17B7, HBA1, LINGO1, FGFBP1, CLK1, P2RX4, TSPAN3, APOE, ADIPOR1

Down-regulated or lower (144):
WSB2, NABP1, PHLDA2, PRELID1, CBLC, RESF1, BCAR3, NEIL3, VIM, CDC34, SYTL3, APOL2, DEPDC7, PRELID3B, E2F8, DTWD2, PEX5, PEG10, SMPD1, IVNS1ABP, CDKN3, CUEDC2, ETS1, RIPK4, IPPK,
ALMS1, PRR3, PPARG, CCNF, CDC20, MKLN1, CPAP, DZIP3, AZIN1, PTP4A2, CES3, AMD1, MIS18A, HOXA9, CDC25B, JUNB, TSEN15, TPM2, MANBA, ZRANB1, CLNS1A, MSH5, TNFRSF6B, SH3RF2, SPAG5,
IPMK, RRM2, GABPB2, ANKRD52, MKRN2, UBE2C, MT2A, CDC123, TOB2, NGFR, OCIAD2, ATXN2, MOCS2, UBE2R2, TYMS, EXO1, TIMM8B, ZFAND3, DEPDC1B, MALSU1, SAPCD2, CEBPB, PLAU, OBI1, ZGRF1,
ARL4D, ZNF304, CHRNA5, SMIM26, FBXO5, BSDC1, ATXN7L3B, UBE2H, MYH15, FBXO9, HASPIN, AEBP2, PTMA, NDUFB8, AAGAB, TOX2, ACBD6, CADPS2, OIP5, AEN, MACF1, PDSS1, IFIH1, HIF1A, COA4,
KNL1, NFYB, SOX4, SATB2, ID1, DIP2C, HELLS, CHAC1, GINS2, NR2F2, KNSTRN, ZNF100, TPGS2, ZNF239, STXBP4, DNAAF2, NES, ZNF142, SPC24, NR1D1, RND3, ATAD5, UBXN2B, PYROXD1, ARHGAP19,
FOSL1, TNS4, ANTKMT, ZNF224, ADI1, ZNF428, IFFO1, PABPC1, PRDM4, UHRF1, CENPM, SF1, UBE2G2, TUT1, TXNDC15, DNAH12, LRR1, POF1B, ZMYND19
